# Butaclamol

Organism: Homo sapiens
Source: Enrichr library LINCS L1000 Chem Pert Consensus Sigs
Set type: genes differentially expressed after treatment with a drug or compound
Resource: https://maayanlab.cloud/sigcom-lincs/#/Download

Up-regulated or higher (248):
FDX1, ATP6V1G1, SHC1, CALD1, RCBTB2, SELENOP, CHRDL1, FERMT1, CNIH3, CRABP1, PPBP, E2F2, ARHGEF12, NDN, COX7B, TUBB2A, RPL15, RARRES2, GATM, IL1B, TMA7, ITM2B, ADH1B, RPL14, SPINK2,
SERPINA1, CREB1, PAH, VNN1, FNDC3B, RPL36, PCBP2, PGAM1, RPL35, TMED2, SPINK1, RBM47, ANXA5, KRCC1, IMPACT, CYBRD1, DSTN, PHF11, ANP32E, FCER1A, SET, TBX3, FGF13, CCN2, TGFA,
VAMP8, CXCL12, LSM3, LACTB2, UBE2E1, PDZK1IP1, CTSG, CNBP, NFATC3, TFPI, KLF11, RNF128, COX6A1, LY75, DPYS, MAF, SLC44A4, RBM3, COL17A1, HNRNPU, CLEC2B, AKR1C3, ADRB2, ADIRF, PCOLCE2,
CEACAM6, MAP7, ACVR1, PHLDA1, MMADHC, PRDX4, HS3ST1, IFITM1, IFIT5, GPX3, AOX1, UQCRH, EIF3F, TLR4, MMP7, RPS27L, RPL26, SCML1, DSE, STX3, SERF2, DYNLL1, HNMT, SLC2A10, AGTR1,
ATP5MC2, PLEKHA5, PPA1, FABP4, CTSC, PPIF, APH1A, DIAPH2, PTX3, AKAP7, DPH2, WASHC4, PYCARD, TIMP3, TXN, LAMP3, KLF10, CYTL1, KLF4, TNFRSF11B, ARL6IP1, SLC39A8, ECM1, SH3BGRL, RPS26,
NDUFB4, ADAM8, TOR1A, INAVA, GMFG, NFKBIE, MIF, MT1E, MT1H, COXFA4, IL13RA2, LAPTM4A, NFIB, CD59, SPP1, CXCL6, IFI27, ADGRF5, PTEN, SCGB2A2, ECHDC3, TSC22D2, ARHGDIB, CXCL14, CD40,
GALNT3, GHR, AQP1, PFDN5, CRYBG1, HLA-B, G0S2, EDN3, MYRIP, TGFBR3, TARBP1, SNRPG, MANSC1, DACH1, RAD23B, CDKN1B, MMP3, CCND2, TENT5C, NPM1, RPL35A, HSBP1, MORF4L1, TYRP1, CCN1,
MCL1, HSPA8, RGS5, DIO1, TSPAN8, PSMB8, BPHL, CCNB1, PSME1, UPP1, SUV39H1, PAK1, ATP5MG, GSTP1, CKS2, CLU, IFIT1, HOPX, VPS35, EAF2, BMP4, TBCA, UGT2A3, SERPINB5, TACSTD2,
RPL29, ARPC3, RPS25, ADGRG2, FSTL1, CD69, AKR1B1, AQP3, BTF3, CBFB, PCK1, FNTA, UXT, RPS5, KCNJ16, ALDH8A1, HLA-DRB1, RHOB, DSG1, PERP, CSTA, EIF1AX, LGALS4, ALDOB, PTMA,
FGFR1, MMP1, PLS3, SLC17A1, LSM5, CKS1B, ABCB1, UBE2E3, STOM, CD52, RNASE1, IFIT3, CLNS1A, MYL6, ANXA1, MAFB, NEBL, PABPC3, BAMBI, WFDC1, SLC1A1, COL4A3, DDX21

Down-regulated or lower (244):
ABCC4, ABHD3, ACADVL, ACO2, ACTG2, ADA, ADI1, AGR2, AIFM1, AK1, AKAP12, ALDH1A3, ALOX15B, APLP1, APOC1, APOE, ARHGEF7, ARID1A, ASAP2, ATF3, ATG4B, ATP2A2, ATP2B2, ATP9A, BBOF1,
BCAT2, BEX1, BIK, BNC2, BTBD3, C1QA, C1S, C2, C3, CADM1, CAP2, CARMIL1, CBS, CCNL2, CD3E, CD4, CD7, CDH6, CDK11A, CDK5RAP3, CDR2L, CEP70, CHKB, CHST2, CKB,
CNPY3, COL16A1, COL5A1, COL6A1, CP, CPSF1, CRISPLD2, CRLF1, CSRP1, CXCL10, DAPK1, DAXX, DDX41, DGKD, DHRS2, DHRS3, DIP2C, DNAJA3, DNAJC2, EFHC1, EHBP1L1, ENO2, ENTPD4, EPHB2, ERBB3,
EXOC7, EYA2, FAM193B, FBLN1, FCER1G, FLNC, FOXD1, FUT1, FXYD5, GABBR1, GADD45A, GAS7, GDF15, GMPR, GPRC5A, GZMK, HGS, HIC2, HLA-DMB, HMGCL, HOXB2, IKZF1, INHBA, INPP5A, ISLR,
ITPR3, KCNK3, KDM1A, KDM5D, LARP4, LEF1, LGALS3BP, LGR5, LMAN2, LRIG1, LRRC15, LUC7L3, MAGEA12, MAGEA3, MAGEA6, MAP1A, MB, MDK, MEIS2, MFAP4, MICAL2, MICAL3, MLPH, MMP11, MN1,
MUC16, MYBPC1, MYOF, MYRF, NADK, NAT9, NAV3, NBEA, NBL1, NCAM1, NDUFS2, NFKB2, NID2, NIT1, NKTR, NLGN4X, NOTCH1, NRCAM, NUDT9, NUP85, NXN, PAFAH1B1, PAM, PAN2, PCDH17,
PDE4DIP, PDE8A, PDGFRL, PDLIM3, PENK, PFKL, PFKM, PFKP, PFN2, PGC, PI4KA, PIEZO2, PILRB, PLAG1, PLCB1, PLCE1, PLCXD1, PLD3, PLOD1, PLXNB2, PMM2, PMP22, PNN, POLG2, PPT2,
PRKCA, PRKCH, PRKCZ, PTGS2, PTP4A3, PTPRC, RAB20, RBFOX2, RBM6, RBP1, RELB, RERE, ROCK2, RPL10, RPS4Y1, RTN1, RTN2, RUFY3, SEC24C, SERPINF1, SFRP4, SH3GL3, SHOX2, SIRT3, SLC1A3,
SLC24A3, SLC25A11, SLC25A14, SLC26A2, SLC39A4, SNAP25, SNAP29, SPOCK2, SPON1, SPRY1, STC2, STMN2, SUGP2, SUSD4, SVIL, SYT1, TBC1D8, TENT4A, TEX2, TFF3, TGFBI, THSD7A, TMEM231, TMOD1, TNFAIP2,
TNFRSF21, TNFSF4, TNNT1, TRIB3, TRIM37, TSC2, TSPYL5, TTC3, TTN, UCP2, UPF1, UPK1B, USP7, VAMP1, VCAM1, WSB1, WT1, YME1L1, ZBTB40
